Organism: Homo sapiens
Source: Enrichr library Gene Perturbations from GEO
Set type: genes differentially expressed after knockdown, knockout, mutation or overexpression of the named gene
Resource: http://www.ncbi.nlm.nih.gov/geo/

Up-regulated or higher (244):
CD47, UBE2Z, LRRC32, SLC2A6, CREB3, TFPI2, PRCP, RIPOR1, HLA-E, FZD6, GRINA, NFKBIA, PDE4B, BASP1, RELB, TNFAIP2, ANXA2, COL4A1, S1PR1, MT1H, SOD2, RAB13, MSX1, SH3BP5, TNFSF10,
NAV2, PSME2, ANXA5, PLOD3, B2M, CYB5R3, SLC7A2, JAG1, SQSTM1, LAMC1, PSMA6, WARS1, RHOB, DAD1, HLA-B, RAP1B, TANK, HLA-C, CCL2, LRRC59, UBD, SPHK1, OPTN, TRAF1, NBPF15,
FABP5, SDCBP, NFKB1, CD63, MT1G, SGK1, H3-3B, HYOU1, EIF1, HBEGF, CCL20, IFNGR2, MMP10, NFKBIE, NBPF10, FSTL1, UBC, HDGF, DNAJA1, BMX, EFNA1, SERPINB2, BMP2, CX3CL1, TAGLN2,
PTGS2, PTPRK, RASIP1, EEF1A1P9, MAP2K1, TRIB1, ITGAV, ARSJ, PIEZO1, EEF1A1, CSF2RB, CISD1, GABARAPL2, ZFAND5, FABP4, RIPK2, SELE, IRF1, TNFAIP1, SSH1, LAMC2, INHBA, PTP4A2, RGS3, COTL1,
ETS2, LGALS1, TUBB, FTH1, NRIP1, F3, SLC12A2, CDKN1A, MT1X, RPL23A, EHD1, CSTB, IL7R, PDLIM1, ABCG1, IER5, GARS1, RANGAP1, FBN1, IL33R, BIRC3, RELA, RAC1, JUNB, MGLL,
ST6GAL1, PLAU, SDC4, CDV3, F2RL1, CNDP2, IL4R, NUAK2, AKAP12, PALM2AKAP2, IL6ST, RPS29, TRIM37, ACTR3, CXCL8, HLA-A, CCN1, SLC12A7, GNB1, TGFBR2, MT1F, RPL41, RTN4, CXCL1, PODXL,
SMURF2, IL32, CSF1, MAFF, MT1E, PPA1, TNFRSF10B, MAPK6, BHLHE40, PPIA, IL18R1, MCAM, NECAP2, ACKR3, UVRAG, SELENOT, TUBA1B, GOLPH3L, IL15RA, MT1HL1, HSPA5, ADD3, VIM, VCAM1, SH3TC1,
MORF4L2, RPS6KA2, RPL27, LOC100505584, TNIP1, ALCAM, FNDC3B, PTX3, SAMD4A, PFKFB3, CXCL3, SLC25A32, RNF19B, MT2A, P4HB, ACSL3, ICAM1, IFNGR1, RPL39, TPM1, BIRC2, CXCL2, PARP12, TUBA1C, MSN,
ABCF1, SERPINE1, ATP1B1, PLA2G4C, RAI14, TNFAIP3, CKAP4, RPS3, YPEL5, ADAR, FLI1, CBR3, TRIM22, UGCG, TNFSF15, NBPF14, TAP1, STAT6, TNIP2, HERPUD1, RPL19, CSF2, DRAM1, LTB, SMAD3,
CAV1, DDX21, SQOR, ACTG1, CD69, PMAIP1, WASF2, ACTB, CLEC1A, CAB39, GBP1, IER3, TNFRSF21, RND1, MCTP1, NNMT, FTH1P5, SAT1, COL4A2

Down-regulated or lower (356):
SRP9 UQCRH ERP29 RPS20 ARPC1A CLEC2B MMRN1 MBNL1 LIPG RPLP1 PNMA1 RPS11 HYAL2 TCEA1 ATP5MC3 LOC728825 NUCKS1 RPS27 EEF1B2 FLNB RPL37 SET BCAP31 NPM1 ARPC5
SNRPF NRP1 EGFL7 RPS25 AXL DENR RPL32 TSC22D1 NDUFC2 ALDH1A1 PECAM1 IARS1 DAB2 CAPZA1 RPL10A COX7B RPL27A TPM4 CTSC PHB2 EIF3CL MEST LYPLA1 MGP TIE1
MCM2 ADM RPL14 ARHGDIB RPS27L TM9SF3 SPARC SUMO2 H3P6 FHL2 TMSB10 MAP1B ARMCX6 ATP5F1E MTUS1 SH2B3 ARPC1B ITGA6 F2R NR2F2 IGFBP4 EPAS1 SNRPD2 BCL10 ADSS2
MRPL15 FN1 ACAT1 PCNP RPS3A RPL24 PHACTR2 RGS4 RND3 GJA1 PFKP RPL12 ICAM2 SEC14L1 UBA52 EIF2B2 SUPT16H PIK3C2A ACADM TSPYL4 NDUFC1 HMGA1 HNRNPA2B1 ECI2 LTBP2
KRT18 SLC20A1 CTBP1 PABPC4 HNRNPR EIF4A1 ENG STOM RPS8 PSMB3 TSPYL1 ATP1B3 TKT C11orf58 CAPN2 LAPTM4B TFRC ARHGAP17 FOLR1 CCN2 ENAH RPL9 HNRNPA3 RPL13 MYL12B
GLO1 HMGN1 ARF6 UQCR11 SLC29A1 GTF2IP1 HSPE1 PSMA1 UQCRB RPS23 CKAP2 DNAJB4 CD9 NFIB MMRN2 RPL18 SLC25A24 RPL38 AMOTL2 SNRPG ELK3 DKK1 RGS5 COA3 BEX3
GNG11 HSPD1 NDUFAB1 ANXA1 UQCRQ DEK RPS18 STEAP1 TRMT5 RPL29 RPS17 RPL13AP6 EIF3E MIF PPP3CA IGF2BP3 CTNNB1 RPL21 MKNK2 ADGRL4 RPL34 BMP4 CALM2 SLC38A2 CAPZA2
CAVIN1 ENC1 NONO PFN2 KCTD12 ITGAE TOMM7 MAT2B CBFB TSPAN13 SERPINB9 LOC100507328 LYPD1 SRPRB SNRK RPL18AP3 PRDX6 ADAM9 HNRNPK YARS1 TRIM28 ID1 SOD1 UGP2 MMP2
ARL6IP1 RPL17 H2AZ1 MALL CDC42SE1 ANP32B PALMD SEM1 RPS15A DBN1 RPL37A UBL5 IFITM2 DYNLL1 TSPAN14 GALNT1 BLOC1S5 AHNAK2 HNRNPA1P10 CNIH1 PITRM1 SKP1 RPS16 RPLP0 GNG12
ARL5A RPS5 ALDOA PSMD10 UBE2E3 NUDT4 IFI16 WWTR1 TMA7 AP2M1 PPP1CC TMEM123 HMGB1 APEX1 NPTN REXO2 EFEMP1 MAGED1 CIRBP NEK7 SNRPE HMGN2 UBE2S LDHB COX8A
LDB2 DPYSL2 RBX1 MXRA7 JAM3 RPL23 S100A10 XPO1 GPX1 CKS2 WLS GMFB EMCN TMSB4X NME1 YWHAE CTNNAL1 LIMS1 YBX1 THBS1 MAT2A HNRNPA1 ADGRG6 TYMS CDK2AP1
MCM6 CSNK1A1 EIF3L HSD17B12 GIMAP4 RPL26 PROCR SNCA PFDN5 TM4SF1 AASDHPPT AP2S1 PPP4R1 ARHGAP29 RPS9 MAGED2 SLC25A5 SRPX CAMK2N1 ZC3H4 FNBP1L GBE1 PPP2R2A HMGN3 NDUFB4
NUCLEOLIN MORF4L1 LBR SPCS1 TRAM2 EMP1 PSMB4 TXNRD2 JAG2 RPL22 CHCHD2 RPS7 RRM2 CD55 FKBP9 IMPDH2 SRSF3 COMMD8 DDX5 LAMB1 CALR CD93 CALCRL PRKACB U2AF1
NUAK1 HMGA2 HSPB1 FAU MICAL2 LAPTM4A CD99 ACTN1 COX6C CNBP TOMM6 NACA ITPRID2 RPL36A OAZ1 MARCKSL1 BMP6 FLNA RPL6 RPLP2 RPS6 YTHDF1 CCND3 PFN1 PLS3
SH3BP4 PRKAR2B ITGA5 SRSF9 RPL35 MATR3

Set: TNF Stimulation of gene product human GSE2639 sample 3112
Study: GSE2639
